GSE203485 1 V 0 SUNITINIB HUMAN
Homo sapiens, Enrichr library RummaGEO DrugPerturbations 2025

Study: GSE203485
Set type: genes differentially expressed after treatment with a drug or compound
Resource: https://rummageo.com/

Up-regulated or higher (1127):
RHNO1, FCAMR, EXOC7, WDR4, NDST1, ZSCAN26, WSCD1, RIPK4, HDLBP, WARS1, LMBR1, TBC1D9B, TULP4, EVC, IGF2R, CTNNB1, SNX12, SRRT, PTPRJ, YWHAB, KPNA4, IQSEC1, FOXM1, CTSW, MMS22L,
SF1, DLG5, DECR2, BUB1B, GCNT3, MRFAP1, SPATA2L, NEFL, JMJD4, UGP2, ZNF124, OVCA2, GPS2, CSE1L, IGFN1, EMP2, OPTN, TECPR2, RGS19, NFIX, LMNB2, MEGF6, SYNC, RECQL4, AMIGO2,
YTHDF2, RGS20, MED22, PALS2, KCTD20, EGFR, CPSF6, UBE2J2, MOV10, ZNF518B, ITGB8, LDHA, PNO1, FAM171A1, KLF13, SRSF6, EEF1D, SLC9A7, RTL6, FBXW10B, ADCY9, MTERF2, CDC42, DNMT1, SALL1,
PCDH7, DOCK10, PLK4, GTF2H1, RRS1, PHF23, ASPM, RAB35, MATR3, TSPAN17, LIN9, ZC3H10, EPDR1, CD83, SLC7A6, RAB22A, ARMH1, PCDHB16, ACOD1, NCK2, TRIM44, HERC2, PMM2, TAF15, ZMYM4,
AP5Z1, SDC1, HNRNPF, BPTF, ZNF358, PSAT1, RRBP1, SPC24, PFAS, AMDHD2, CFAP300, NTN1, ZNF12, PLCB2, ECPAS, MBNL1, ICOSLG, SMYD4, PAFAH1B1, ZNF207, NCOA5, RBMS3, PPIF, EFL1, GATD3,
GTF2I, NAA10, VAV2, TUBA1A, SSB, FERRY3, SYNPO, XPO1, PYDC1, CUL1, TUBA4A, HERC6, TRMT10C, MRPL1, TTC3, ZNF680, SRSF2, TMEM45A, NCOA2, ZNF860, NOP56, ZNF428, VOPP1, TCOF1, EIF1AX,
CHAF1B, IGSF3, TCF7, PJA1, GLYR1, PTPN11, GNG11, KCNMA1, FN1, FAM50A, GDI2, PEX5L, DCDC2, HIF1AN, LARGE1, MTA3, VPS13A, TEX261, MRPL49, PLCB3, TRAF3, VAPB, SNX7, PPDPF, FAM111B,
CCNYL1, HMGN2, DLGAP3, RIMKLB, PBDC1, CLMP, FIRRM, NSUN2, COXFA4L3, RNF103-CHMP3, UTP20, RAB27B, ZYX, TRIOBP, UBA2, CCNE2, ICMT, RPL12, ABR, AP3B1, SLC61A1, MOGAT1, IRS2, SNX9, OAS3,
CSRP1, MDFIC, CAPRIN1, PPAN-P2RY11, CDC42BPB, CCDC97, HNRNPH3, QRICH1, CADM1, GDNF, OLFML2A, GULP1, SYNCRIP, TPM4, CAV1, RBMX, REXO2, RBM4B, FECH, RALB, ADAMTS1, SLC38A1, ARMCX3, JOSD1, FBXL6,
ZFP30, COBLL1, HNRNPA1, MTG1, GPR15, SLC20A1, PRKD2, NT5DC2, DNAJA1, BMF, MCM3, ZNF594, TFRC, ZNF117, ZBTB24, ANP32A, BTBD1, DNASE1, MRPL15, SFPQ, ABCF2, PYCR1, FADD, STX3, KPNB1,
ZNF667, CHPF2, LARP1, HSPD1, DDX17, NIP7, MPDU1, OCIAD2, TUG1, MCM10, GPR39, PFKL, ADAMTSL3, MRM2, USP1, ARPP19, BTC, CLSTN3, ASH1L, SLFN11, CPSF7, RPL26, MAPKAPK3, ZC3H4, DDX27,
FKRP, CMTM3, UBE2D3, ZNF827, YWHAE, GNA11, LRRC57, RBL1, SLC35C1, ELFN2, CENPN, HSP90AA1, POGLUT1, NASP, DGCR8, NONO, APCDD1L, ILK, DPEP3, LOXHD1, SLC8A1, NUDT21, BAD, MCRIP1, ZNF638,
DUSP3, CIRBP, CAPN2, RAD51C, CCT5, IL32, PSMA4, HNRNPU, MUS81, TMEM145, KRCC1, UBTF, ZBTB12, CTNNA1, WASHC2A, MRPL24, PSKH1, USO1, NQO1, POLE, NPLOC4, CNTLN, TMEM44, OGT, PSMA3,
TLE5, CCNL2, UBL4A, PCK2, NCOR2, SLC38A10, PRNP, NMNAT1, HSPA8, TNPO2, MICALL1, CASP8AP2, RNF207, MOB1A, ARPC1B, UMPS, APPL1, SON, NSD2, HDAC1, CDK6, PPIL1, SNAP29, FTSJ3, MOCS2,
FANCI, THRAP3, C1QTNF1, MRPL35, NOLC1, ZHX2, KIAA0930, GANAB, NAPRT, ZMYND11, RASSF2, ASXL2, PAFAH1B2, TASOR, SLC25A21, POLR1B, MT2A, ZNF480, HNRNPK, PGAP4, IKBIP, EXOSC10, PAPOLA, STX2, ERH,
VPS26C, MYBL2, QDPR, TGFBI, ATP5MF, TK2, SFXN4, MKKS, SRXN1, CKM, ARHGEF40, SOD1, ZNF395, LPXN, FMNL3, SETD7, LRIF1, LMLN, FTL, RHBDF2, P4HA2, ZMAT5, SEPTIN2, NCLN, PDCD6,
CHML, ZNF282, SUMO2, SDF2, WDR81, CXCL5, APH1B, MRPS2, EIF3B, HNRNPH1, EPS8L2, PIP4K2B, RCC2, RPUSD1, ABLIM3, ENKD1, KARS1, TUBB, SCG5, DPYSL3, PFKFB4, DTWD2, MSRB3, DYNLL1, NECAP2,
NUP50, PCYT2, TJP1, CLEC4E, ARL5A, TM9SF3, KANSL1, SPNS2, TIPIN, RABL2B, CCDC9B, TRMT61A, HNRNPA0, AUP1, PLEKHG4B, EMD, DNAAF5, RPL7L1, ARL16, ZNF780B, DET1, TRIP12, ADORA1, AGPAT3, HPS6,
HS6ST2, B3GALNT2, CDK14, BLTP2, MEGF8, CHLSN, RAB4A, CHST9, POLR1A, DNAJC9, DDX5, ZNF655, MS4A3, DDX19A, MMP16, LASP1, PHF6, CENPF, CAMKK1, DOCK7, CHAF1A, SLC16A9, ETF1, CYP1B1, TUBB2A,
PPRC1, MLLT6, ADAR, NIBAN1, TMPO, DENR, TWF2, TSR2, CTDSP1, ARPC1A, MCM7, AFAP1L1, AKR1B10, HAVCR1, URGCP, TUBB6, PRMT2, CYB5R5, FAM228B, UBE3C, TRNT1, ESCO2, MMP14, PEA15, CHD8,
MPRIP, IQCE, SEC62, COL6A3, ITPR2, ORAI2, OTUB2, MRPL12, ZKSCAN1, MACIR, ATF5, TRIM65, UBAP2, RAN, ZNF281, ZSCAN29, C3orf62, PTPN13, RPS23, MCM4, BICD2, DUSP12, MYO9B, RUNX2, HSDL2,
FAM149B1, FANCA, ZNF615, CDK15, NPPC, ZC3H14, S1PR4, TMEM250, DGKZ, H3-3B, SEC61A1, GYPC, P2RY1, NLGN4Y, HLCS, CKLF, DHX9, KNL1, C1orf216, PLXNB1, TRIM16, AP5B1, WASHC2C, PPP1R16A, JPT2,
FTSJ1, TMEM67, ANXA6, DENND5B, HOMEZ, VPS18, MSH6, SHARPIN, CPSF4, DCPH1, LYSMD4, SLC37A2, DSG2, CENPI, ANKRD36, KIRREL1, ZMYND12, IARS1, BRCC3, HTATSF1, VDAC3, EI24, PROC, LOC102724560, CCDC102A,
STX17, COMMD4, DBNL, VCP, BRINP1, DIRAS3, UBE2D4, ZNF318, GOLM2, ADCY8, L1CAM, PHYH, FOXRED2, SLCO2B1, MEPCE, AGPAT5, SLC25A13, IFT22, RBM28, FBXL19, PRMT6, A4GALT, WASHC5, EIF5, PSMB10,
TMEM43, SERF1B, MANEA, ACTR3, LSM14A, RPE, RPTOR, CYP20A1, CNPPD1, SYDE1, EPHB1, RAB34, ITGB1, CALM1, SRCAP, DCLRE1A, NCOA6, IFNAR1, ZNF525, OSTM1, CLCN7, AMZ1, MGAT4B, RBM15B, DCAF6,
DDX6, FAM32A, FOSL1, MYO1E, PGLS, SYNJ2, SGPL1, VPS39, COL7A1, FUBP1, PSMD1, WIZ, PATZ1, MAEA, POLDIP2, HIGD1A, RECQL, SMARCA2, GABPB1, ZNF627, RCN1, KIFBP, GNB1, RIPK1, FLNA,
AMIGO3, THBD, UCN2, CTR9, AGL, PCNX3, AARS2, NAIF1, DIPK1B, CBX2, DNAJC5, PMS1, EFTUD2, GLIS2, ZNF776, CCND1, RBM12, SAE1, MRS2, SPATA33, CDC37, ERCC6L, TOMM22, STAT6, TPM1,
JADE2, CLTA, FGF13, PHLDB1, AHSA1, MESD, GLRX3, GATAD2A, SUPT6H, UHRF1, TAX1BP3, ZBTB4, HS2ST1, GRIN2A, NFATC2IP, HYCC1, EIF3A, SPTAN1, APOBEC3D, TCF7L1, EPHB2, MAP1B, DCTN1, DEK, ARHGAP30,
ZNF37A, MAP4K4, PTPRD, UBE2K, ZNF736, GFRA1, AHNAK, NHSL3, ARNT2, TALDO1, CEP170B, FAM111A, VPS13B, KIF21A, CYP4F11, LFNG, SLC16A3, ZNF629, VPS35, NUDT19, ANXA11, SERBP1, MLH3, STK25, TRIR,
SLC26A2, MYO19, CCDC80, GLI2, EIF2AK2, SLC1A4, PARS2, PSEN2, SIRPA, CHMP1A, KIF1C, CFAP44, ANKRD52, CDC6, MRPS25, SRSF7, DCBLD2, PPHLN1, EIF4G1, SAMD9, KIF26B, SUPT16H, MSN, TMPRSS4, CDH2,
CCN3, TXLNA, EHMT1, FAM168A, ETDA, NSD1, THAP12, ANTXR1, HABP4, DDX28, MTERF1, KLHDC4, KANK2, THOC7, ECE1, CCT6A, GPR68, DDX23, FUS, PLEKHG4, ZBTB1, WDR12, TPR, PEG10, CC2D1B,
SLC35E2B, MTERF3, ARPC4-TTLL3, NCBP1, ABHD11, PRKDC, BCL11B, AP5S1, SEC23A, TFPI2, AP3M1, PRKCA, ELAC2, TMEM209, UCHL1, PEX11A, IMPDH1, GJC3, QSER1, SGSM2, TM4SF18, POGK, PSMD11, CXCR3, SFR1,
ILF3, PLIN4, SMOX, SPG11, MSANTD3, SH3D19, CPSF3, WDR6, RIC8A, SSH3, APOL1, ZNF33A, RCC1, IRS1, IFRD2, CAP1, MPHOSPH6, ZNF770, SQSTM1, IFT88, ABCC3, GNA12, RPS6, SETD1B, CRLS1,
ACO1, INTS3, EIF3J, GNAZ, PTGFRN, CACYBP, F2R, CCL28, ATP6V0E1, HCFC1, POTEF, AGPS, CCNJL, TPM3, MAVS, TP53, DOK1, MT1E, NEK4, B3GNT7, MUSK, PARP10, MXRA5, RNF187, PYGB,
RPL11, EIF4E1B, EWSR1, ZWINT, BCAT1, SRSF1, ZMIZ2, BLVRA, MTCL2, ZNF367, TARDBP, TARS1, ZNF322, ITPA, YAF2, MRPS16, PLA2R1, ALCAM, SLK, DENND10, INO80, MEX3A, ADAM19, PSMA7, C11orf58,
PWP1, G3BP2, SPDL1, ACAD9, HAS3, TANK, UBN1, SRSF3, ALDH1L2, ZNF329, TMEM273, CASP7, SPHK1, CABLES1, BOP1, ARHGAP21, ARHGAP1, TUBB2B, SEPTIN7, RIOX2, IPO9, SMC4, TRA2B, MCM5, C2CD2,
ZNF8, FBN1, FAM221B, ZSWIM9, DGKG, USP40, PUF60, BRCA1, TMEM185B, NDUFA8, ZFP90, FKBP3, SLC29A1, ARHGDIA, SEPHS1, INPP5E, SLC35F5, NACC2, TCEAL4, ADCY7, TENM4, FLG, NUDT3, ZNF606, PSMG1,
EPB41L1, TGFBR2, IRAK1, PTCD1, KCTD17, TOR1B, NT5C2, DPY19L1, PREX2, DDX3X, DIS3L, LPIN1, SHMT2, CCDC8, PSMC3, EREG, SERPINB6, DUS3L, YWHAZ, CHST3, ZFP41, MIS12, CDC42BPA, UNG, PPID,
SLTM, CPNE2, CCDC137, SS18, TRANK1, CDC25A, FERMT1, MAP4, CYBC1, ELOF1, ZNF616, ANKMY2, AIMP2, SSH1, RBM3, AFF3, TNFRSF12A, JAK1, SLC38A7, LRIT2, ANKRD40, THOC1, NMI, GATD1, THBS1,
UBE2E3, IFT27, MED11, NAA40, ZNF664, SEMA3C, ACP2, PRXL2B, NSFL1C, E2F2, TNRC18, FAM120AOS, CBX3, CPLANE1, ZNF605, NRBP2, RPL36A, GALE, SLC25A24, SLC2A6, DLX1, PCDHGC3, SMARCC1, DVL2, PPP1R8,
ZNF512B, TRPM7, COL16A1, ZNF17, TMX1, PLEC, PRIM1, RAD23A, PPDPFL, KIF13A, DGCR2, SLC6A8, MFAP1, LRRN4, TMEM127, NCAPG, HNF1B, TUBB4B, PAPPA2, DLG1, CARD10, ADD1, MRPS11, CPSF2, ADRM1,
MTDH, TEX12, TMEM14B, ASB2, YEATS4, LZTR1, WDR1, CLN6, FMC1-LUC7L2, WWP2, SLC9D1, TNS3, CD109, PCNT, SLC22A4, SCRIB, TRIM56, LIMD2, DOK7, DMWD, KLHL14, HNRNPM, CMPK1, NEXN, KEAP1,
CASP6, ATOH8, SYT12, KDM2B, DAG1, CREBBP, RBM12B, NUTF2, SLC4A2, QPRT, TXNDC9, CENPO, RUSC1, MFAP3, NPEPL1, LXN, ARHGEF11, ZDHHC16, SMC1A, LPAR1, TTPAL, GPRIN1, COMMD5, IL1R1, NREP,
ATRIP, SHLD2, ITPRIPL2, RPL6, PDAP1, PIEZO1, TDP2, RAD51, CCDC71, DAZAP1, GEN1, SYNM, CRMP1, CARM1, RRP7A, TBC1D13, NLRX1, ZC3H7B, AKT2, SYCP2L, TUBA1B, SVIL, EML1, CA12, CNPY4,
MMP2, ACTG1, TSPO, ARHGAP35, CBR1, ZNF300, XRCC2, E2F4, APEX1, PPP4R4, IFI16, STARD7, HEATR3, CIZ1, VPS72, CBX8, TRIP11, SSBP1, EEIG1, BFAR, NIPSNAP3B, STEAP3, EIF4G2, RPS6KA4, PUS7L,
CSNK1A1, C2CD5

Down-regulated or lower (1349):
SH2D3A TUFM GOLGA3 MMD GSDMB MISP IL6 RICTOR PHF1 HYPK RPS15 ARHGEF2 SEC13 TMEM109 ST3GAL4 TRAK1 DPH2 ACSL4 G0S2 IGSF8 RHBDD2 MAPRE3 PNPLA8 HSPG2 TNFRSF1A
LIF RAD18 SHB SERPINB9 PLEKHH3 MBNL2 GP1BA PTEN MACF1 PROM2 MIB1 APOBEC3C MSMO1 CCDC196 PPARD KCND1 HSD17B7 BPNT2 TBC1D2 GSTO2 SUSD6 KDELR2 GADD45B EEF1G ZNF516
MAP3K9 TMEM147 TSG101 DOCK6 ZC3H12C ZFP36 MTCH1 BLMH ISCU CHMP5 ARCN1 PSMB3 TNFSF9 BBC3 TENT5A FAM110B PNPLA2 DDX41 EFNB2 TADA3 HINT3 FGG SAMD8 NCAPD2 PNPLA6
DNPEP TGDS MINDY2 TMEM208 RIOK3 DEPP1 LAMP2 SEMA6B KIFC3 RAI1 LTBP4 ITGB4 LDHB ERGIC3 ANKRD27 SLC30A1 RAB8B SOD2 TNFAIP6 RBCK1 PIM3 MYO5B APLP2 ZNF143 CDIPT
KLHL36 SEMA3F SOCS3 CD24 LMAN2 ITGB3 SH2B3 FAM177A1 HPCAL1 TPD52L1 SLIT3 GOLT1B BZW2 LMNA NPTXR GNL2 IL1RAP RASA3 GOLPH3 SORT1 NPC1 LAMC1 CKAP5 PPM1A LGR4
IRF1 RPL29 PINK1 FAM8A1 DCAF7 CHST1 MED23 ETS2 SOX9 NUB1 TPRA1 SELENOO MOB4 SCRN2 LMNB2 MEF2D CSNK1E SUCO SOCS1 DAPK3 ICAM1 CRKL TXNDC16 PRCP RUMY2
SLC6A6 CACUL1 KLF9 RAB4B P3H2 MYL12A TRIP10 TAF1D BHLHE40 TAC4 DERL1 VSIR CDKN3 CASTOR1 IFFO2 CD200R1 RAB11A BMP6 SLC19A2 COG7 CCNL1 TNF UPP1 PPP1R15A MTMR14
HERPUD1 TEAD1 PLAT SLC25A5 ARF4 AHR ARHGAP40 GPATCH2L B4GALNT4 EML2 SCGB1D1 FGD6 SDC4 PER2 PALM HOXD8 SBNO2 ANKS1A SAA2 HCFC1R1 F3 SOCS4 DUSP8 DNAJC12 ADM
MEGF9 CEACAM19 PVR GNAI3 ABTB2 INSIG1 GSTCD TNFRSF10D LDAF1 PXK SRPRB POLR3E RRAD MAGEH1 ETNK1 POLR2K TUBE1 XAB2 CLIP2 CREB3L2 SH2D7 LIX1L CLDN1 DUSP5 WTAP
MNAT1 PXDN IDH2 LLGL1 TRAFD1 ELL2 DHPS ILF2 ABHD4 CELA2A CCNG1 PARD6B ENO2 CFAP45 HMOX1 INHBE EDEM2 SLC25A36 GALNT14 IL13RA1 GSN PIK3CB RHEB CXCL2 GRN
GPC2 CHAD PIMREG PIKFYVE PGM3 ING1 NNMT ILDR1 SINHCAF NMT2 HDGFL3 CAPN5 NUS1 EFNA1 DACT3 MAP2K3 CDC25B ATP1B1 BCL6 AKR1B1 CD44 INCENP ARV1 GMNN ECM1
STK39 PAX6 TGFBR3 GGA2 AGAP3 PPP1R12B PAG1 DPAGT1 MAP2K1 KPNA2 E2F5 GBP2 ACER3 SFTPA2 NEDD9 KMT5A MAPK8IP3 ACTN4 TLDC2 CD81 BDKRB2 ELOVL5 ATP8A1 PLAUR GGA1
ERP44 KRT15 NTHL1 NOCT FAM167A GRHL1 ACADVL ADRB2 SCARF2 LMBR1L WBP1 NIPAL3 NECTIN2 TFAP2A STX1B ACTR3C UBC NR1D2 TLE3 LTN1 UGT1A6 TMEM259 RPS29 RHOB CD276
CNN3 RPS6KA1 SPNS1 ARL5B RUMY4 SRSF4 ACBD3 UBQLNL HMG20B SETD5 ZC3H12A AOC2 WDR27 MVP CXADR ANKZF1 IFITM10 INTS10 MEIOSIN SRP54 SMAD3 SLC25A39 TECR TBC1D12 YPEL2
TCP1 CKS1B BAMBI DOT1L STAU1 HYOU1 ADIPOR1 ZDHHC7 OR4K17 ARK2N AP2B1 WHRN MORF4L2 SUN2 IQCM PIP5K1A MMP15 TTK ATG3 RPL18 AUH PTGER4 HOXB9 HM13 SLC15A4
CAMK1 RPL3 TESMIN ZBTB5 TMEM205 ABCA1 SLC16A2 HSPB1 PRTN3 LMTK2 DENND4C IRF7 RNASET2 FOXK1 RNF19B TMC5 SDF4 GPR75-ASB3 TRIM25 B4GALT5 NME7 CDC42SE1 TCEA2 HDAC5 HSPA1B
COASY EPN2 RC3H1 PDK4 HSPB8 SPTSSA RNASEH2A PLIN2 FMR1 PANK4 ST3GAL5 ZNF385D NCAPD3 TGFB1 GTF3C1 RGS17 B3GNT5 ARG2 MMUT VARS1 MAP3K5 GPR180 MOB1B SMIM29 SLC39A9
PCSK5 KCMF1 H2AC7 PDXK DNAJB5 TSPAN5 TMED4 CDK1 SREBF1 WDR45B SLAIN2 TXNDC12 LY6E ANKRA2 ITGA5 IFI30 RNMT ERN1 IFITM3 TSPAN15 VAMP3 SLC29A4 ENHO DMBX1 TOP1
PDIA3 KDM5B ATP5F1D STIM1 TNFAIP3 VWCE SIX1 SLC26A9 HMGCS1 ATP6AP1 IL7 PTPN1 PTGS2 CLK3 SGK1 COPE NFIB DAZAP2 IRF2BP2 SCTR RPL7A GOLGA2 CLEC1B PLPPR2 CDKL5
ATG101 GCLM CFB IGBP1 PLPP3 MTHFD2 TSC22D2 SERPINF2 CSF1 GJB1 MTMR3 GTPBP2 PLEKHM3 NR1D1 CNOT8 TNIK STAM EHD1 RASAL1 CEP57L1 SPIRE1 RAC2 GADD45A DYRK4 SDE2
AVL9 ATP5F1A MAL2 KIF18A STC2 RNF169 MIDEAS STIL ARRB1 FTO NXNL2 OSBP YIPF1 CDC42EP3 MYL12B LDLR MYSM1 ACLY TYW5 KIF3C ADA S100A10 USB1 GBE1 PPP1R18
AKAP17A AGFG2 EMC1 CTSC PPP1R13L FAHD2A H2BC15 RSPRY1 NKIRAS1 MAFK SACK1D H2AX KIF22 KIFC1 STXBP2 GLYAT ARHGEF28 FRMD4B PPP1R3B TPGS1 SLC25A1 NOMO1 OXNAD1 DNAJC25 CUL7
OSER1 PRKD2 SEC24A HOXA9 PTPRG CEBPB NFKBIZ R3HDM2 CHPF CAV2 EPAS1 GDPD5 AREG SLC37A4 CIB1 COL13A1 BCL2L10 SLC39A10 DOP1B MCFD2 HEXIM1 CHRDL1 RASSF8 DYRK1A RPS6KA5
FASN FZD5 CXCL1 RFFL ZBED6 LRRC49 DDIT3 CCND3 CIC FXYD2 METTL25B SLC12A8 HNRNPC LPCAT3 TTLL4 SGPP2 FBXO32 ITGB5 PLOD3 TGIF1 F11R KLHL24 ABHD12 CRY2 ERMP1
LAMB3 IER5 MARF1 RND3 CRTAP VKORC1 FAM110A DCP1A NCOA3 ZNRF1 SLC2A3 PPA1 MAFA FDFT1 TPX2 KSR1 CMC2 OSBPL1A TRMU NOA1 MYO6 SCML2 TANC2 KMT5C C1orf198
RNF41 SPTY2D1 PDIA4 RRAS2 TOM1L2 S100A9 WNT7B SYT13 COX8A ANGPTL4 UBE2G2 CD274 SRF TIMM17B SPAG9 WDR91 RAB3B CDO1 OR6C74 OSMR GABARAPL2 ATXN2L SDCBP2 DDOST FNDC3B
STRN3 GAL3ST1 ZBTB43 NTRK3 DTX2 MDH2 SLC1A3 SLC25A37 ITIH5 SPINT2 ASMTL TSPAN4 EEF1AKMT4 FBXL5 GOLGA4 PHF21A MORC3 PDIA6 RAB3A MTSS2 MTRR SLC25A25 RRAGA SPSB1 ZC3H11A
QPCTL SLC7A2 CEP70 ADGRL1 GUCA1ANB-GUCA1A RUVBL2 TMED5 DOK7 TBC1D8 AIG1 TNFAIP2 LRP5 KIF20A ATP2B1 TMBIM6 CEMIP2 BRIP1 GDF15 AMOTL2 AKAP8L TUT1 PLA1A FSTL1 EIF3G SLC35E1
NRP2 AKIRIN2 MICB YRDC STC1 CRELD1 CDR2 LPGAT1 NUCB2 REL SGTB GFPT1 PIGF PAICS CNOT12 PATJ KDM4B PFKFB3 LHFPL5 ST3GAL1 PJA2 ELF3 LONP1 GPRC5A KDM7A
DLGAP5 AHCYL1 ATP5F1B ANO8 SLC4A7 CCDC85B SCNN1A TBC1D7 TTC9C TMEM68 LURAP1L ELL TIMM10B EEF1A1 PHLDB2 CHP2 CTXN1 PPP2R5A IDI1 FSCN1 PNRC1 ELP2 IFNGR1 RPN2 SESN2
HILPDA TTBK2 RIC8B GTPBP1 PPM1J TLL2 SLC31A1 GSE1 TMCC2 PTTG1 NDRG1 KIF5C BUB1 GPRIN3 SERINC3 IL6R GPC4 ARHGAP26 PTPRS BHLHE41 PLSCR1 TBC1D3L ZBTB10 MT1F PPT2
PTX3 ADAM17 DNAJB9 PNPO FOXO3 DCP2 ATL2 FUCA1 CYP4F12 PLBD2 SRPRA E2F7 ATP1A4 DHCR24 ETV5 CRIM1 ALKBH5 HMGB3 TPBG TMEM50B OBSL1 ARID3B DYNLT1 CD180 PRPF39
ATP13A3 ARHGAP19 KYAT1 CLASP1 SUGP2 TMEM158 PHC2 AKR7A2 GLRX NID2 SIN3B MICA ITGA3 GCAT BAZ2A PTGES2 MFGE8 CLU PKHD1 ATF3 MYDGF VAPA ATP6V1A CSNK2A2 BASP1
ATP6V0B CFAP47 TP53I11 HAAO GAPDH CREBRF DSCAM PDE4DIP PCOLCE2 ZFP36L2 RTTN OVGP1 VCL RNF126 RNF26 RRM2B RALGAPA1 BRD2 CCDC126 FHIP1A CXXC1 ECI2 SREBF2 GPC1 N4BP3
POC1B PLLP USP25 PRKAB2 GNA13 PIAS1 YARS1 SPOPL IER3 QSOX2 HEBP1 ZBTB11 ABCA2 PAQR6 FLNB MICU1 SYNGR4 ERRFI1 LAPTM4B PIP4P1 CORO1C TTC7A DIP2B ATF4 PLIN3
MAP1LC3B IL11RA LIMA1 CD5 ATP2B4 LARP4 YY1 ADGRB2 CRABP2 UBXN7 EXT2 SLC22A5 STK31 STOX2 FXYD5 RASSF4 RUSF1 H2AJ MAPK3 STARD8 TXNDC5 TNIP1 SEC23IP GCNT2 PRKCA
SNAPC1 EMP1 PLK3 OTULIN OCRL KIAA0513 NDEL1 SYNDIG1 RDH10 GCH1 SEC23B CARS1 EGFL7 RBPJ EIF1B TINAGL1 UGCG CDC20 CENPA GLUL TSC22D1 SH3TC1 ATG2A EGR1 STAT2
CSF2 ARFIP2 NPIPA2 KRT34 PMM1 KIF23 SLX1A LAMA4 ZFP36L1 AMPD2 NOL4L ITGA7 TNKS2 DLC1 PPARG FEM1C HIP1 BCAM S100PBP PPP2CA TTC39C FAM234B APOE AGO2 WWC1
SUDS3 AFAP1 DAGLB VARS2 RNF168 CDKN1C SCARB2 SH3PXD2B TP53INP2 MED14 PRSS23 ENO1 MCL1 GP6 EHBP1 FBXL14 SRGAP2B WSB2 HSPA5 LRP6 FOS SH3GL1 GLS2 PPIA LYPD2
ADORA2A TIMP1 NUDT4 NFKB2 YPEL5 H1-0 HERC3 IFI6 UBE2S DAB2 DNAJB11 SERPINE2 OTUD1 PELI1 NFIL3 FBXO28 CCDC9 C12orf57 SIX4 STX1A RAB20 NEK2 SEC14L1 PDZK1 RPL18A
HERC1 SERTAD2 IRAK2 CX3CL1 CXorf38 SRGAP2C YIPF2 BCL2L1 PPTC7 HIF1A RTL8C ICAM5 KIAA0319L ZNF805 UBR4 TMEM37 PTK2 PLK2 WDFY1 UBL3 PIGK ZDHHC2 DDX53 TRIM55 CDKN2D
FNDC10 SIM1 GAN NFKBIA ATP5F1C SRGAP2 FAM193B PCBP1 RNPEP DELE1 SPICE1 STARD3NL CPNE1 ARHGEF12 AGAP1 WDR26 AHCYL2 EIF3H EPG5 ARFGAP1 QSOX1 LRATD2 DCUN1D3 TRIB1 EIF2AK3
TOMM6 NBPF10 CDPF1 DNAJB6 BTG1 TSEN54 CACNA2D2 ARL8B HNMT JPT1 GGH NCAM1 TMEM101 POGLUT2 LRIG1 SERINC5 MKLN1 CXCL3 MAFF LMAN1 SPAG7 IL16 MLXIPL FERMT2 TGFB2
KLHL2 ABI3BP HSP90AB1 LRP12 DNAJB1 NIPSNAP2 TMEM39A TBC1D10A TMEM245 HSPA13 ERGIC1 PPL BCL2A1 BNIP1 ATP6V1B2 SMOX SUMF2 CCNT1 SGMS2 AP2S1 NCAPG HLA-E UBE2R2 AKR1C1 ITPRID2
KLHL28 PAK4 MXI1 ARF1 INSIG2 CCSER2 IFNGR2 FAH UBE2H ITGA6 MBOAT7 SLC38A1 PPP3CA NUAK2 ANG RALA MOXD1 PISD BIRC3 FRZB PRKAG2 SPAG5 ADAMTS15 SERINC2 PPM1H
PML MXD3 PDCD2 POLDIP3 CXCL8 ISYNA1 POFUT2 SEC24D CCNB1IP1 HSD11B1 ACSL1 SPARC PMAIP1 SHMT1 STRIP2 STARD3 TMTC2 HIVEP2 HTRA1 AXIN1 ZDHHC24 COL6A1 IQGAP3 SIRT1 KLF6
IER2 CCDC71L SHISA8 HSP90B1 SLC41A1 SLC7A5 RELN EGR3 BTN2A1 SLC2A1 B4GALT3 PDHX AURKB CCNG2 C2CD2L HOMER2 DNHD1 SCAMP1 REXO2 ALDH4A1 CTIF IDH3B EPHA2 GRID1 OSGIN2
CPT1A KIF2C EIF1 PTP4A2 CHCHD2 SSPN JMJD6 SMIM14 PTBP3 ZFPL1 PLXND1 IGFBP4 PLEKHA8 PPP1R15B COPS8 SLC26A6 DBF4 MED8 PLOD2 TSC22D3 PRDX2 RNF44 WBP2 SMARCD2 USP36
FGD4 ULBP2 CLCN6 PPP3CC NFKBIE HSD3B2 SNAPC3 GUCA1B TP53BP2 FAF1 COPB1 GPR108 OSBPL2 UACA MED27 FOSB BSG CHMP1B RHPN2 PCBP2 MKRN1 FAM234A NAMPT KLHL8 C1QTNF12
S100A6 ALDH18A1 ST3GAL3 CDH6 MYO10 CBX5 GLO1 IMPA2 KDM5C ZSCAN9 HSPA6 TJP3 TGOLN2 TNFRSF10B SDHD UBE2C SQLE SIDT2 PHC3 OTUD3 GRAMD1A TMEM94 ETS1 DENND2B IL1B
RIPK2 RO60 PBK JUN SYNGR2 ZNF467 SELENOS SERPINE1 BLACAT1 PER1 LIPG SRGN ENAH MYC SOX13 RPS25 EZH1 MXD1 SORL1 MT1X MMP7 CDK18 AVPI1 DENND3 FNBP4
RNF144B TKT SNAI2 ACSM3 CBL SFXN3 BOD1 C2orf80 CKS2 LTB4R TMF1 JAG1 H1-10 ATP6V0A1 ASPHD1 LAMA5 LAPTM4A FOSL2 C12orf75 ZNRD2 LAMB1 HAPLN3 PPP1R2 CDH17 CDHR5
PLOD1 TNNC1 FBXL4 ID1 NXN FLOT1 ARL6IP1 CLDND1 POLD4 RBM33 SLC3A2 USP12 TOP2A ASIC1 HES4 CLMB MEX3C NUCB1 TNFRSF21 PDXP DNM2 HUWE1 CITED4 WDFY2 FAM107B
MLEC LRIG2 MSX1 ITPRIP CCL20 GAA ABHD5 VAMP4 HIPK1 PALM2AKAP2 SNAI1 HMGCR SLC35D1 PPP2R3A RSRP1 AFF4 TRO DUSP12 ARTN DNAJC1 CA9 LHB ADSS1 TOMM20
